# LJP009 MCF7 24H-PF-3758309-0.37

Organism: Homo sapiens
Source: Enrichr library LINCS L1000 Chem Pert
Set type: genes differentially expressed after treatment with a drug or compound
Resource: https://clue.io/

Up-regulated or higher (106):
ABCC3, ABLIM1, ACOT9, ADO, AGR2, AKAP8L, AKR1B10, ALDOA, CACNA1D, CCL13, CD47, CD55, CEACAM1, CHGB, CRABP1, CTSC, DHRS2, DMBT1, DNAJB2, DPP4, DUSP5, DYNLT3, EFNA1, ERO1A, FABP4,
FAM30A, FGG, GATA3, GFUS, GLA, GPX1, H1-2, H2BC12, H2BC12L, H2BC21, H2BC5, H3C10, HOPX, HSPA1A, HTATIP2, IDH3A, IDS, INHBB, JMJD6, KRT14, KRT18, KRT6B, KRT7, LCP1, LGALS4,
MAOB, MMP12, MMP7, NFKBIA, NRCAM, NSDHL, OBSL1, OPTN, PDZK1IP1, PEG10, PHLDA2, PI3, PIK3R3, POSTN, PPIC, PRSS2, RAMP1, RAP1GAP2, RARRES1, REG1A, RFX5, RIOK3, RPL39L, SCGB2A2, SDC4,
SERPINA3, SERPINB1, SERPINB6, SESN1, SFTPA2, SLC5A6, SLC6A14, SLC6A8, SOX9, SPINK1, SPINK2, SPINT2, TACSTD2, TBX3, TFAP2B, TFF1, TGM2, TKTL1, TM4SF1, TM4SF20, TNFRSF12A, TOP1, TPD52, TSKU, TUBB2A,
UPF3A, VCL, WDR45, ZNF185, ZNF91, ZYX

Down-regulated or lower (112):
TOP2A PDLIM1 H2AZ2 HMGB2 GINS1 RAD51AP1 LIG1 CDKN1B PSAT1 EPHA3 C7 ALDH6A1 NUSAP1 NREP S100A6 SPC25 GTSE1 BIRC5 CEP55 STMN1 HOXB2 PIGB EMP3 BCHE EXPH5
HMGN2 DLGAP5 CLC SCGB2A1 VOPP1 CHEK1 TCN1 SLC26A2 LMNB1 CXCL12 PARP2 YKT6 ING3 NDC80 AUTS2 KIF20A RPL31 ARPP19 GINS2 CDCA4 ATF5 TUBB IGFBP2 ZFP36L1 H4C3
WEE1 DCK TYMS MCM5 PTGS1 PHGDH THBS1 YWHAE ARHGDIB CAPN1 TMSB15A NIBAN1 MEIS2 TUSC3 FUT9 FOXM1 LDHB CIT CALR CCNA2 MRPL16 BDH1 SNRPE DLC1 ACSM3
CLEC11A CENPU CAV1 FADS2 PAM TMEM47 MTHFD1 PCNA EFEMP1 SNX5 PRG2 SLC4A4 SNRPB IGFBP5 PXDN SPARC KIF14 GTPBP8 TSPAN6 ITGAE COL6A2 PDGFRA CFH CLEC2B POLE2
PDP1 HAT1 TTK ID4 PCLAF TRMT5 USP1 PIK3R1 INSIG1 TK1 OLFML3 HSP90B1
